Organism: Homo sapiens
Source: Enrichr library Table Mining of CRISPR Studies
Set type: hits from tables of published CRISPR screens

Genes (12):
- ARHGAP26 (Rho GTPase activating protein 26)
- PCDH1 (protocadherin 1)
- PCDHGA1 (protocadherin gamma subfamily A, 1)
- PCDHGA3 (protocadherin gamma subfamily A, 3)
- PCDHGA4 (protocadherin gamma subfamily A, 4)
- PCDHGA5 (protocadherin gamma subfamily A, 5)
- PCDHGA6 (protocadherin gamma subfamily A, 6)
- PCDHGB1 (protocadherin gamma subfamily B, 1)
- PCDHGB2 (protocadherin gamma subfamily B, 2)
- PCDHGB6 (protocadherin gamma subfamily B, 6)
- PCDHGC3 (protocadherin gamma subfamily C, 3)
- TAF7 (TATA-box binding protein associated factor 7)

Gene set: Variations segregated dyslexia consequences snp, PMC5835549 (Table1)
Study: PMC5835549
